CPC018 MCF7 24H-ch 55-10.0
Homo sapiens, Enrichr library LINCS L1000 Chem Pert

Set type: genes differentially expressed after treatment with a drug or compound
Resource: https://clue.io/

Up-regulated or higher (104):
AASS, ABCA1, ABHD6, ADCYAP1, ADH5, AICDA, AKT1, ALDH3A1, ALDOB, AMT, AMZ2, ANKRD12, ANXA2P1, APBB2, APEH, ARID4B, ASRGL1, B3GALT1, BHLHE40, BLOC1S1, BNC2, BTN3A3, C2CD5, C2orf68, CACNA1G,
CALY, CASKIN2, CCR3, CCR9, CD47, CD81, CDHR1, CDKN2D, CEP76, CFH, CGGBP1, CLN3, CLTB, COMMD4, CPD, CRY2, CTNNAL1, CYP2W1, DDX3X, DDX4, DTL, EP300, EPS8, ERAP1, ERGIC3,
ERLIN1, FDFT1, FUBP1, GAP43, GJD2, GRM1, GTPBP8, GYS1, H2BC8, HESX1, IGF1R, IL15, IQGAP1, JAG1, KAT7, KCND3, KCNJ12, KHDRBS3, LOC100170939, LOXL1, MAPKBP1, MAPRE3, MBNL2, METTL4, MISP,
NOC2L, NPEPL1, OGFRL1, OGT, PGM1, PKLR, PLCE1, PPP1R14B, PROS1, PRY, PTK2B, RAC2, REEP4, RPA1, RPAP1, RREB1, SNCA, SOX11, SYNGR3, TAFAZZIN, TCP11L1, TLE6, TM9SF1, TMEM258, TP53BP1,
TRIM13, USP14, YME1L1, ZNF148

Down-regulated or lower (59):
OXCT1 MARS1 CCDC33 TFDP1 DNAI2 CMA1 DKC1 DNTTIP2 PKIG NET1 CIZ1 CHD7 DCTN5 STAT5B HLTF ASAH1 ITCH IKBKB NPY HEBP1 GFAP DNAJC1 DYNLL1 CNIH1 ARID4B
NAXD TRAPPC6A CD7 LSM14A FAM53B WIPF2 CCDC40 IDH3A GAPDH GPR161 ASXL2 HAUS7 ASGR2 DSN1 RBCK1 BCAT1 BATF P2RY14 CPA2 TAOK2 PPBP P2RY2 ANKRA2 CLTA CCHCR1
MAPK9 ATP2A3 TCFL5 CADM4 DFFB ADAP1 CAPN9 ERN1 CDC14B
